Organism: Homo sapiens
Source: CM4AI KOLF21J CRISPRi Gene Perturbation Atlas, Harmonizome

Up-regulated genes (240):
FUT5, CST1, GOLGA8T, PNLIPRP1, ZNG1E, AMIGO3, PLAUR, CLEC4D, CAPSL, GBP4, GPX6, SPATA31C2, SMIM38, OLAH, DAO, SLC6A20, ITPKA, MED9, FAM237A, SYCP2, EPPIN, CHRND, HLA-DRA, MYO1G, CIMAP1B,
HLA-DPA1, BARX2, ASPN, OR9H1, ANKRD34A, UGT2B17, FAM90A24, ACER1, PANK4, RESP18, TTLL8, TRPC5OS, UGT2B4, BHLHE22, ZNF564, CENPU, TDO2, TNFSF8, USP16, TLR6, PCDHA2, WEE2, MDFIC2, TNRC6A, SPATA25,
THSD1, FGFBP2, FABP7, SFTPB, FAT2, DCTD, PTGER1, SPINK6, AP1S3, CD34, GTF3C6, MEIG1, TM4SF1, CEP295NL, PTPN3, ZMYND15, ROPN1B, RNF34, GALNT15, BTK, TREH, GLRA3, TOMT, CTXN2, KCND3,
PRR15L, UBXN10, OSTF1, ROBO4, METTL2A, CD109, SMIM43, C1GALT1C1L, SLC16A6, CTXND1, AKAP14, AKR1B15, PRND, VIPR2, RTL5, COX6A2, USH1G, ROPN1, C13orf46, LORICRIN, FAM181B, ELF3, ANGPTL5, OR2AT4, SLC17A3,
ZNF263, OR2A1, FOSB, LAPTM5, POLR2J3, CDKN2A, SELE, U2AF1, ASB10, TNFSF4, CFAP107, NR2F2, OR6B1, P4HA2, SAMD10, MAGEA8, OR9Q1, FGF6, KIAA1755, YWHAB, TEX29, CSNK2A3, TBC1D10C, PLXDC1, RAB40AL,
CETP, COL15A1, ERVW-1, GPD1, DNMT3A, IL6, GPR22, TAB1, MEIS2, INHBA, SLC26A7, NPFFR1, CTSS, ANKS4B, P2RX3, DYTN, TRIM28, IL31RA, NOL6, TERF1, CCDC87, LTA, PATE1, GATA6, RAET1G,
TTC24, EPB42, HTR1B, CALHM5, PATE4, HTATIP2, PRSS38, KCNK4, OR7C1, DEUP1, MYBPC3, COX4I2, MATN1, PRB1, CD68, KIF2B, CD5, ILF3, NPAP1, SNX4, CDC20B, IBSP, ANKRD20A1, TWIST1, SLC16A11,
PGBD4, MAEL, GJA3, UNC13A, CCDC163, ADAMTS7, OPLAH, LOC107986837, FOXC2, NXNL1, ASDURF, IDUA, CA5A, ZNF726, CFAP44, POFUT3, SLC28A3, ZNF835, TCEA3, DLK1, CATIP, CXCR4, PIWIL1, CDKN2B, TAS2R46,
S100A16, TMEM236, SLC6A17, CAVIN4, PDCD1LG2, VWC2L, FGF21, GJA5, CD8B, DUOXA1, GNL3, TBXA2R, HEATR1, GBX2, PAX7, DLX4, AGAP2, GCHFR, PRSS50, CYP2E1, NPPC, ASB17, CIB4, GNMT, TIGD3,
BLNK, CD163, CNTNAP4, TREX2, FOLR1, GPT, RLIM, USP31, GTF2A1L, H3C8, COL6A5, WDFY4, DNAJC5B, SIX1, GABRR2

Silenced gene: CERS1
